Organism: Homo sapiens
Source: Enrichr library RNAseq Automatic GEO Signatures Human
Set type: genes differentially expressed between conditions of a GEO RNA-seq study

Up-regulated or higher (250):
ABCC3, ABLIM3, ACTA2, ACTG2, ADM, AFAP1L1, AJUBA, ALDH3B1, ANKRD1, ANXA1, ANXA3, AOX1, APH1B, AREG, ARHGEF28, ARSD, ATL3, ATP8B1, ATXN1, AXL, B4GALT1, BCL2L1, BICD2, BIRC5, C1RL,
C22orf46P, CAPN2, CASP7, CAV1, CAVIN1, CAVIN2, CCBE1, CCDC50, CCDC80, CCN1, CCN2, CDC42EP3, CDK14, CDS2, CENPH, CHST14, CHST3, CNN1, COL1A2, COL4A1, COL5A1, COL8A1, CPM, CPPED1, CRYZ,
CTTN, CYP1B1, CYP24A1, DDAH1, DENND2A, DENND5A, DNAH1, DUSP3, DYSF, EDN1, ELFN2, ENSA, EPPK1, ERLIN1, ERLIN2, ERO1A, ERRFI1, ETAA1, ETS2, F2R, F3, FAM114A1, FAM114A2, FAS, FECH,
FGF1, FHL1, FOXP4, FRMD6, G3BP2, GABPB2, GADD45A, GANAB, GBP1, GBP3, GDF6, GLIPR1, GLP2R, GNPDA1, GOLGA2, GRB10, GREM1, HABP4, HOMER2, HPS4, HSF2, HSP90B1, HTATIP2, ICMT, IFT27,
IKBIP, IL31RA, INHBA, INSIG1, ITGA5, JPH2, JUN, KHNYN, KIF1C, KLF11, KLF6, KLHL12, KRT80, LCP1, LDLR, LOX, LPCAT1, MAP4, MAP4K4, MAPKAP1, MARCHF4, MESD, MEX3D, MGLL, MICAL2,
MMP24, MRFAP1L1, MSL3B, MSN, MSRB3, MYADM, MYH9, NEXN, NHSL3, NOLC1, NPPB, NQO1, NR1D2, NTN4, NUDCD3, NUPR1, OGFR, OXTR, PAFAH1B2, PALLD, PAN2, PCGF3, PDGFC, PEA15, PIGV,
PIR, PLCB4, PLEKHB2, POFUT2, POLR2D, PPP1R13L, PPP1R18, PRMT2, PRMT6, PRSS23, R3HCC1, RAD23A, RFTN1, RHOBTB1, RND3, ROR1, RP11-174O3.3, RRBP1, RSU1, RTN4, RUSC2, SCHIP1, SDC2, SDC4, SEMA5A,
SERPINE1, SH3D19, SH3RF2, SHISA9, SHLD2, SKA2, SLC16A12, SLC16A14, SLC16A6, SLC20A2, SLC2A10, SLC44A2, SLC46A3, SLC9A8, SLC9D1, SMARCE1, SPACDR, SPECC1, SRGAP2D, STX12, SYNC, TACC2, TAGLN, TBC1D5, TBC1D9,
TBC1D9B, TCTA, TES, TFPI2, TGFB2, THBD, THBS1, TLCD2, TLR4, TM9SF4, TMBIM4, TMEM254, TMEM41A, TPCN1, TPM4, TRANK1, TRIM55, TSPYL1, TSPYL5, TUFT1, TUNAR, TVP23B, UNKL, USP40, VANGL1,
VOPP1, WBP11, YJEFN3, ZBTB4, ZBTB5, ZCCHC3, ZDHHC18, ZFP90, ZNF134, ZNF138, ZNF146, ZNF185, ZNF268, ZNF271P, ZNF28, ZNF317, ZNF367, ZNF426, ZNF468, ZNF616, ZNF627, ZNF788P, ZNF845, ZSWIM9, ZW10

Down-regulated or lower (250):
ABCA7, ACER3, ACLY, ADGRB2, AHI1, ALDH2, ANKRD40, ANO8, ANO9, ARID3B, ARL6IP1, ARRDC4, ASAH1, ASIC1, ATN1, ATP1A1, ATP1A3, ATP2A3, ATP6V0E2, ATP6V1G2, ATP8B2, C5orf22, C8orf82, CA12, CACNA1G,
CAPZB, CCL20, CCNE1, CD74, CDH24, CDH6, CDHR1, CDKN1C, CDV3, CEMIP, CFAP119, CFAP20, CFDP1, CLDN11, CLDN2, CNIH2, CNTNAP1, CPA4, CPXM1, CRTC3, CSF1, CSGALNACT1, CTSC, CXCL1, CXCL12,
CYB5B, CYBRD1, CYP27A1, DAGLA, DCHS1, DCPH1, DHRS11, DHRS2, DHX8, DOK3, DPYSL3, DUSP4, EBNA1BP2, EFNB1, EFS, EHD3, ELOVL3, EML3, FAHD2A, FAM162A, FAM167A, FAM234B, FGF11, FHOD1, FMOD,
FPR1, FSTL1, GALNT16, GCH1, GID4, GNG4, GRM2, GSR, GTPBP6, H1-0, H2AZ2, HAS1, HOXA10, HOXA7, HPCAL4, HS6ST1, HSPA12A, HYOU1, ID2, IFIT2, IFITM1, IFITM2, IFNAR2, IGFN1, IL11,
IL2RB, IL6, IRF8, ITGA7, JAM3, KATNB1, KCNJ15, KCNJ16, KHSRP, KIF21B, KIF5C, KIFC2, KSR1, LAP3, LDHB, LEF1, LIF, LINC02693, LRRC15, LYPD1, MAMDC4, MAP3K12, MAPKAPK2, MERTK, MFSD2A,
MLLT11, MMP2, MRC2, MSI1, MXRA8, MYCBP, MYD88, MYO1C, NAT14, NDST2, NDUFA10, NEO1, NKAIN4, NOTCH3, NPTX1, NPTXR, NUP54, OASL, PAMR1, PAPLN, PAPSS1, PAQR6, PAX2, PBX1, PCDHGC4,
PDGFRB, PFN2, PGD, PI4K2A, PIANP, PID1, PIK3R3, PLAT, PLEKHG2, PNMA8A, POLR1E, PPIL3, PPP2R1B, PRKACA, PSD, PSPC1, PSTPIP2, PTGES, RAB20, RAPGEF3, RASD1, RASD2, RCOR1, RCOR2, RELL2,
RGS2, RHPN1, RNASET2, RNF19B, RP11-1035H13.3, RPL17-C18orf32, RRN3, RRP9, S1PR3, SAMHD1, SARM1, SBSN, SDC1, SECTM1, SEMA7A, SERPINE2, SH2B3, SHMT2, SLAMF8, SLC10A3, SLC20A1, SLC25A10, SLC25A44, SLC31A1, SLC37A4,
SLC38A12, SLC45A3, SLC4A8, SLC5A6, SLC7A8, SMG1P7, SMIM3, SMO, SMOC1, SRRM2, SST, ST3GAL5, STIMATE, STK24, STMN3, STRA6, SV2A, SYT11, TCEAL9, TCF25, TCF7, THBS2, TIMP2, TMA7, TMEM14B,
TMEM14C, TMEM201, TMEM256-PLSCR3, TNFRSF1B, TNFSF10, TNPO2, TRABD2A, TRAF1, TRIM47, TRO, TRPV4, TSPAN15, UBA5, UBAP2L, UBD, UBFD1, UNC5B, VCAM1, VDR, WDR86, WSB2, ZC4H2, ZCCHC12, ZNF580, ZSWIM8

Gene set: Open Mapping Epididymis Rnase-Seq GSE59781 1
Study: GSE59781
